6hr WY-14643
Rattus norvegicus, Enrichr library TG GATES 2020

Set type: genes differentially expressed in rat or human cells and tissues after a compound
Resource: https://toxico.nibiohn.go.jp/english/

Genes (456):
Acsl3, Cacna2d3, Timm9, Lsm11, Odc1, Sds, Adck5, Lrrfip1, Mis18a, Alpl, H6pd, Bdh2, Nmrk1, Efna1, Whamm, Hjv, Gfra3, Casp6, Zfp202, Rsu1, Tut4, Snrnp48, Abhd1, Abtb3, Runx1t1,
Ciao2b, Tnfaip3, Gtf2b, Mt2, Hes6, Atp2b1, Aopep, Acot7, Decr1, Rbbp8, Lurap1l, Armc6, Fam13c, Zfp395, Ripk4, Rasd1, Nr2c1, Mxi1, Acot4, Rnf126, Tmem168, Insig2, Atosa, Stk24, Tbc1d2,
Pex11a, Akap1, Dact2, Clmb, Prkab1, Polg, Cadm1, Tpcn2, Kng2, Vwa8, Hipk2, Gpd2, Oplah, Sebox, Vcl, Fgf1, Zfp770, Inhbe, Kcnk5, Ormdl3, Hadha, Srsf10, Pik3r1, Igdcc3, Acot8,
Gpt2, Slc16a12, Pdp2, G0s2, Acad11, Lrrfip2, Ech1, Vnn1, Myo7b, Rb1, Ift38, Crot, Bbs2, Rt1-ec2, Lrpap1, Acaa2, Cidea, Them7, Adcy10, Hdc, Hes1, Akap8l, Slc46a3, Lpcat3, Pcbp4,
Lepr, Tcerg1, Rfx7, Sh3gl3, Irx1, Fhip2a, Slc25a20, Colq, Klhdc7a, Cmtm8, Cxcl1, Vps37b, Stambpl1, Mmp15, Foxp1, Lactb2, Il1r1, Mcrip2, Rbmxl1, Fam117b, LOC100910424, Itgax, L3hypdh, Qpct, Sorl1,
Bfar, Ier3, Kcnh1, Ido1, Hadhb, Nr1i3, Magi3, Nfyb, Them4, Lto1, Ehhadh, Mcm10, Gch1, Me1, TMEM170, Impa2, Aldh1a1, Slc16a1, Tcf7l1, Abhd15, Plekhf1, Sesn1, Rnps1, Plk2, Rhof,
Tada1, Tec, Acot1, Prrg4, Cdkn1a, Lrig1, Acot12, Gde1, Rhpn2, Nabp1, Tbl1xr1, Inpp1, Nnmt, Eeig1, Sptbn2, Fam171b, Slc43a1, LOC102546784, Sec14l2, Pex3, Rab40b, Cpsf2, Slc25a33, Fgd4, Aldh3a2,
Nup58, Lin7a, Palm2akap2, Sgms1, LOC102550606, Avpr1a, Fgf21, Polg2, C2h4orf46, Cyp2j4, Kctd6, Ptpn13, Wipi1, Sik2, Pank1, Sh3bgrl2, Acat1, Mlxip, Ldha, Stbd1, Enc1, Pdk4, Thrsp, Fdft1, Abcd3,
Timm10b, Rnf39, Grb7, Acot3, Def8, Cited2, Caprin1, Ppp2r2d, Cyp4a3, Abraxas1, Ivns1abp, Ampd2, Selenop, Naga, Fgfr3, B3galt4, Arhgap26, Fam222b, Dnaja1, Grhl1, Mef2d, Ppp2r3a, Rassf3, Per2, Ubxn8,
Rgs16, Nudt16, Plcxd2, Cldn10, Fdx2, Emilin3, Tfam, Plekhb1, Sigmar1, Usp10, Manea, Wfdc3, Mex3b, Pcsk9, Etnk2, Mpc2, Smc6, Plin2, Gucd1, Ugdh, Abcc9, Gprc5c, Pgrmc2, Akap5, Acot2,
Ugp2, Thoc5, LOC100909928, Cpt1a, Cpt1b, Sbno2, Pmepa1, Chkb, Ier2, Myd88, Rimoc1, Tor3a, Sorbs1, Clpx, Actn1, Cyp17a1, Cldn3, Pnpla8, Tlcd4, Rxrg, Hdac11, Pctp, Sun2, Adamts7, Rab9a,
Mllt3, Tmem120a, Xpnpep2, Acsl1, Creb3l3, Tpst2, Slc2a1, Dsg2, Eef2k, Rhob, Rtn4rl1, Alcam, Irs2, Ndufaf1, Gpt, Mterf4, Ubn1, Zfp426, Nfe2l1, Fn3k, Klf10, ALDR5, Hectd1, Slc22a5, Ssh3,
Pik3cb, Slc16a6, Mdfic, Zfp704, Map7d1, Mthfr, RT1-Ba, Tbc1d31, Ppcs, Coq10a, Armc9, Ptpa, Mecr, Tmem14c, Rtf1, Krt23, Txnip, Zfp697, Adam22, Gale, Dpy19l3, Cpt2, Elovl6, Golim4, Nrep,
Adipor2, Dag1, Chn2, Cd1d1, Rab30, Aig1, Nhlrc2, Ciapin1, Slc19a2, Mospd2, Usp42, Eci2, Angptl4, Dcaf6, Eif2b3, Ankrd28, Mgll, Ltbp1, Zfp385b, Fam149a, Thumpd3, Nceh1, Map2k6, Hmgcs2, Trim45,
Slc22a23, Crat, Tssc4, Nim1k, Yeats4, Rcan1, Pde4b, Acbd6, Ppp2r5e, Aco2, Ppm1k, Gadd45a, Lrp3, Zfyve21, Pex16, Pdxp, Slc4a4, Zfand5, Pald1, Apol9a, Miox, Ccnd1, Jarid2, Myo5b, Synpo,
Mgam, Oaf, Crls1, Slbp, Arfgap3, Chrna2, Emc6, Nat8, Decr2, Nr3c1, Smarca2, Tom1l2, Dnajb5, Epn2, Etv3, Bcl3, Fam89a, Tead1, Slc25a42, Nherf1, Lonp2, Rbpms, Optn, Grem2, LOC102554026,
Sltm, Topbp1, Pdxkl1, Dhdds, Tp53i13, Slc12a2, Sfi1, Rmdn2, Hsph1, Hlcs, Cyp4a1, F8, Ugt2b34, Hsdl2, Abhd6, Klf11, Oscp1, Faf2, Ppara, Pla2g12a, Aco1, Plin5, Tysnd1, Csnk1a1, Gucy1b2,
Snx21, Ablim1, Pex19, Epha2, Zfp266, Gtf3c3, Zfp420, Nbn, Pex14, Slc1a2, Abhd16a, Fbxo21, Slc25a48, Hacl1, Eci1, Dapp1, Bhlhe41, Pld1, Mtmr7, Hdip1, Gne, Tmem82, Fitm2, Arhgef37, Tsc22d1,
Fndc3a, Clcn6, TPRGL, S1pr1, Gpcpd1, Mlycd
